CPC006 A673 6H-4-demethoxydaunorubicin hydrochloride (65)-0.08
Homo sapiens, Enrichr library LINCS L1000 Chem Pert

Set type: genes differentially expressed after treatment with a drug or compound
Resource: https://clue.io/

Up-regulated or higher (71):
- DEXI (Dexi homolog)
- DPF2 (double PHD fingers 2)
- ADA (adenosine deaminase)
- INF2 (inverted formin 2)
- SYK (spleen associated tyrosine kinase)
- IFT122 (intraflagellar transport 122)
- C2orf72 (chromosome 2 open reading frame 72)
- IFT81 (intraflagellar transport 81)
- ARID5B (AT-rich interaction domain 5B)
- ATP2A3 (ATPase sarcoplasmic/endoplasmic reticulum Ca2+ transporting 3)
- ATP6V0C (ATPase H+ transporting V0 subunit c)
- GTF2H2B (general transcription factor IIH subunit 2B (pseudogene))
- GSDME (gasdermin E)
- UTP14A (UTP14A small subunit processome component)
- AKR1C3 (aldo-keto reductase family 1 member C3)
- ADSL (adenylosuccinate lyase)
- CERS4 (ceramide synthase 4)
- L1CAM (L1 cell adhesion molecule)
- HTR5A (5-hydroxytryptamine receptor 5A)
- LHCGR (luteinizing hormone/choriogonadotropin receptor)
- HDC (histidine decarboxylase)
- SLC26A1 (solute carrier family 26 member 1)
- GNRHR (gonadotropin releasing hormone receptor)
- RBCK1 (RANBP2-type and C3HC4-type zinc finger containing 1)
- IFNA2 (interferon alpha 2)
- CMPK1 (cytidine/uridine monophosphate kinase 1)
- PRKCH (protein kinase C eta)
- NPHP4 (nephrocystin 4)
- AQP1 (aquaporin 1 (Colton blood group))
- CCDC93 (CCC complex scaffolding subunit CCDC93)
- ANXA11 (annexin A11)
- CACNB2 (calcium voltage-gated channel auxiliary subunit beta 2)
- BRCA1 (BRCA1 DNA repair associated)
- ELAVL2 (ELAV like RNA binding protein 2)
- HOMER2 (homer scaffold protein 2)
- CRB1 (crumbs cell polarity complex component 1)
- ASB4 (ankyrin repeat and SOCS box containing 4)
- AURKA (aurora kinase A)
- CPNE3 (copine 3)
- GJB5 (gap junction protein beta 5)
- CCHCR1 (coiled-coil alpha-helical rod protein 1)
- CDC14B (cell division cycle 14B)
- PPP1R14B (protein phosphatase 1 regulatory inhibitor subunit 14B)
- ACSF2 (acyl-CoA synthetase family member 2)
- ATP6V1E1 (ATPase H+ transporting V1 subunit E1)
- P2RY2 (purinergic receptor P2Y2)
- CACNA1I (calcium voltage-gated channel subunit alpha1 I)
- APMAP (adipocyte plasma membrane associated protein)
- ARMC1 (armadillo repeat containing 1)
- ENPP1 (ectonucleotide pyrophosphatase/phosphodiesterase 1)
- AGO2 (argonaute RISC catalytic component 2)
- ASXL2 (ASXL transcriptional regulator 2)
- STAMBP (STAM binding protein)
- CCDC91 (coiled-coil domain containing 91)
- C6orf62 (chromosome 6 open reading frame 62)
- NALF2 (NALCN channel auxiliary factor 2)
- CLCNKB (chloride voltage-gated channel Kb)
- P2RY13 (purinergic receptor P2Y13)
- P2RY14 (purinergic receptor P2Y14)
- DMPK (DM1 protein kinase)
- ATOX1 (antioxidant 1 copper chaperone)
- ADH5 (alcohol dehydrogenase 5 (class III), chi polypeptide)
- IL6ST (interleukin 6 cytokine family signal transducer)
- CNOT8 (CCR4-NOT transcription complex subunit 8)
- MOG (myelin oligodendrocyte glycoprotein)
- OR2W1 (olfactory receptor family 2 subfamily W member 1)
- GYS1 (glycogen synthase 1)
- ATP2B2 (ATPase plasma membrane Ca2+ transporting 2)
- TMT1A (thiol methyltransferase 1A)
- HEBP1 (heme binding protein 1)
- LAMB4 (laminin subunit beta 4)

Down-regulated or lower (54):
- ABCC3 (ATP binding cassette subfamily C member 3)
- ABR (ABR activator of RhoGEF and GTPase)
- ACOT13 (acyl-CoA thioesterase 13)
- ADCK2 (aarF domain containing kinase 2)
- ADRB3 (adrenoceptor beta 3)
- AK2 (adenylate kinase 2)
- ALDH3A1 (aldehyde dehydrogenase 3 family member A1)
- ANAPC5 (anaphase promoting complex subunit 5)
- AP3S2 (adaptor related protein complex 3 subunit sigma 2)
- ASB1 (ankyrin repeat and SOCS box containing 1)
- ATP2B1 (ATPase plasma membrane Ca2+ transporting 1)
- ATP5MJ (ATP synthase membrane subunit j)
- ATP6V0A1 (ATPase H+ transporting V0 subunit a1)
- ATP9A (ATPase phospholipid transporting 9A)
- BTN3A1 (butyrophilin subfamily 3 member A1)
- CCL5 (C-C motif chemokine ligand 5)
- CCNB1 (cyclin B1)
- CD84 (CD84 molecule)
- CDH18 (cadherin 18)
- CDKL5 (cyclin dependent kinase like 5)
- CHRNG (cholinergic receptor nicotinic gamma subunit)
- CLN5 (CLN5 lysosomal BMP synthase)
- COL4A3 (collagen type IV alpha 3 chain)
- CORO1A (coronin 1A)
- CROCCP3 (CROCC pseudogene 3)
- CRYGB (crystallin gamma B)
- CRYGC (crystallin gamma C)
- CTTN (cortactin)
- CYP4B1 (cytochrome P450 family 4 subfamily B member 1)
- DAXX (death domain associated protein)
- DDR2 (discoidin domain receptor tyrosine kinase 2)
- EGFR (epidermal growth factor receptor)
- EHMT1 (euchromatic histone lysine methyltransferase 1)
- FAT1 (FAT atypical cadherin 1)
- GM2A (ganglioside GM2 activator)
- GPATCH3 (G-patch domain containing 3)
- GTF2A1 (general transcription factor IIA subunit 1)
- H2AZ2 (H2A.Z variant histone 2)
- HGF (hepatocyte growth factor)
- HLA-DOA (major histocompatibility complex, class II, DO alpha)
- IL12A (interleukin 12A)
- ITGB5 (integrin subunit beta 5)
- KIF22 (kinesin family member 22)
- KLHL20 (kelch like family member 20)
- MELK (maternal embryonic leucine zipper kinase)
- MPZL1 (myelin protein zero like 1)
- MYL9 (myosin light chain 9)
- NENF (neudesin neurotrophic factor)
- OXCT1 (3-oxoacid CoA-transferase 1)
- PPIE (peptidylprolyl isomerase E)
- PPWD1 (peptidylprolyl isomerase domain and WD repeat containing 1)
- PRUNE1 (prune exopolyphosphatase 1)
- RABEPK (Rab9 effector protein with kelch motifs)
- SEC63 (SEC63 protein translocation regulator)
